Gene set: Acetohexamide_HS-578T
Species: Homo sapiens
Database: Harmonizome dataset Tahoe Therapeutics Tahoe 100M Perturbation Atlas
Description: Acetohexamide perturbation in HS-578T cell line (Tahoe Therapeutics)
Set type: drug perturbation
Association: gene-drug perturbation associations by differential expression of gene following drug perturbation
Measurement: gene expression by RNA-seq

Increased expression (100):
FN1, SERPINE1, FTH1, VEGFA, MYH9, FNDC3B, CD44, HMGA2, SPOCK1, NAV2, MAP4K4, HIVEP2, MRTFA, ZC3HAV1, WWTR1, RIGI, HIPK2, PLOD2, SPAG9, CYB5R3, PABPC1, P4HB, TRIO, VMP1, ATP13A3,
MSN, SMAD3, KMT2E, IFIT2, TNIP1, DPYSL3, ECE1, COL4A1, ITGA5, RPL3, RASA2, BHLHE40, SPARC, TAPBP, GSK3B, SAMD9, MBNL1, ZFAND3, TFG, EEF1A1, CSF1, ADAM9, CLIC4, TSC22D2, VEGFC,
DSTN, HSP90AB1, COL6A1, FLNA, ADAM17, EEF2, SHB, ALCAM, PTK2, RERE, ICAM1, PKM, ZBTB38, COPA, JMJD1C, MKLN1, RNF145, LAMC1, SOD2, CAMTA1, NRIP1, GRB10, IFIT3, CCNL1, TNS1,
SPTBN1, PPP3CC, ARHGEF12, UBA6, HNRNPDL, PCBP2, ZSWIM6, POTEF, YBX1, OASL, PARP8, YWHAZ, PLEC, KDM6A, EIF4G1, PICALM, HYOU1, PTMA, QKI, ITGA2, CABIN1, ESYT2, IFIT1, ANKRD17, MED13L

Decreased expression (100):
- TIMP3 (TIMP metallopeptidase inhibitor 3)
- COL1A2 (collagen type I alpha 2 chain)
- CDH13 (cadherin 13)
- VIM (vimentin)
- COL1A1 (collagen type I alpha 1 chain)
- IGFBP3 (insulin like growth factor binding protein 3)
- IER3 (immediate early response 3)
- NDRG1 (N-myc downstream regulated 1)
- PSD3 (pleckstrin and Sec7 domain containing 3)
- HSPA5 (heat shock protein family A (Hsp70) member 5)
- HSP90B1 (heat shock protein 90 beta family member 1)
- TMEM158 (transmembrane protein 158)
- ZBTB20 (zinc finger and BTB domain containing 20)
- CAVIN1 (caveolae associated protein 1)
- MARCKS (myristoylated alanine rich protein kinase C substrate)
- TMSB10 (thymosin beta 10)
- ADAMTS6 (ADAM metallopeptidase with thrombospondin type 1 motif 6)
- COL5A1 (collagen type V alpha 1 chain)
- FBN1 (fibrillin 1)
- ASPH (aspartate beta-hydroxylase)
- F3 (coagulation factor III, tissue factor)
- TM4SF1 (transmembrane 4 L six family member 1)
- TGFBI (transforming growth factor beta induced)
- ABI3BP (ABI family member 3 binding protein)
- CXCL8 (C-X-C motif chemokine ligand 8)
- DPYD (dihydropyrimidine dehydrogenase)
- RRBP1 (ribosome binding protein 1)
- TPT1 (tumor protein, translationally-controlled 1)
- STC1 (stanniocalcin 1)
- ACTG1 (actin gamma 1)
- LIMS1 (LIM zinc finger domain containing 1)
- TPM4 (tropomyosin 4)
- HLA-B (major histocompatibility complex, class I, B)
- ENO1 (enolase 1)
- TRPS1 (transcriptional repressor GATA binding 1)
- LMAN1 (lectin, mannose binding 1)
- SEMA5A (semaphorin 5A)
- DCBLD2 (discoidin, CUB and LCCL domain containing 2)
- CLMP (CXADR like cell adhesion molecule)
- GNAS (GNAS complex locus)
- ITPR1 (inositol 1,4,5-trisphosphate receptor type 1)
- INHBA (inhibin subunit beta A)
- SERPINE2 (serpin family E member 2)
- SLC5A3 (solute carrier family 5 member 3)
- VCAN (versican)
- BNC2 (basonuclin zinc finger protein 2)
- BZW1 (basic leucine zipper and W2 domains 1)
- TMSB4X (thymosin beta 4 X-linked)
- LOXL2 (lysyl oxidase like 2)
- ARFGAP3 (ARF GTPase activating protein 3)
- S100A6 (S100 calcium binding protein A6)
- GJA1 (gap junction protein alpha 1)
- P4HA2 (prolyl 4-hydroxylase subunit alpha 2)
- CALR (calreticulin)
- COL6A2 (collagen type VI alpha 2 chain)
- SUPT3H (SPT3 homolog, SAGA and STAGA complex component)
- OXR1 (oxidation resistance 1)
- PTPRF (protein tyrosine phosphatase receptor type F)
- COL3A1 (collagen type III alpha 1 chain)
- KLF6 (KLF transcription factor 6)
- OSMR (oncostatin M receptor)
- IFI6 (interferon alpha inducible protein 6)
- KPNB1 (karyopherin subunit beta 1)
- SOX4 (SRY-box transcription factor 4)
- CANX (calnexin)
- LMO4 (LIM domain only 4)
- BTG1 (BTG anti-proliferation factor 1)
- SLC24A3 (solute carrier family 24 member 3)
- ARL4C (ARF like GTPase 4C)
- MTDH (metadherin)
- ZMYND8 (zinc finger MYND-type containing 8)
- GLIS3 (GLIS family zinc finger 3)
- PGK1 (phosphoglycerate kinase 1)
- LGALS1 (galectin 1)
- RPL26 (ribosomal protein L26)
- VDAC1 (voltage dependent anion channel 1)
- ITPR2 (inositol 1,4,5-trisphosphate receptor type 2)
- PRRX1 (paired related homeobox 1)
- SQSTM1 (sequestosome 1)
- LDHA (lactate dehydrogenase A)
- SEC61G (SEC61 translocon subunit gamma)
- NKAIN3 (sodium/potassium transporting ATPase interacting 3)
- RPS24 (ribosomal protein S24)
- S100A10 (S100 calcium binding protein A10)
- MYL12A (myosin light chain 12A)
- GARS1 (glycyl-tRNA synthetase 1)
- NALF1 (NALCN channel auxiliary factor 1)
- COL7A1 (collagen type VII alpha 1 chain)
- EBF1 (EBF transcription factor 1)
- RPS3 (ribosomal protein S3)
- TMEM165 (transmembrane protein 165)
- KDM3A (lysine demethylase 3A)
- SYNJ2 (synaptojanin 2)
- PFKFB4 (6-phosphofructo-2-kinase/fructose-2,6-biphosphatase 4)
- PAG1 (phosphoprotein membrane anchor with glycosphingolipid microdomains 1)
- IFI16 (interferon gamma inducible protein 16)
- COPB1 (coat protein complex I subunit beta 1)
- AHNAK (AHNAK nucleoprotein)
- AFF4 (ALF transcription elongation factor 4)
- SYNCRIP (synaptotagmin binding cytoplasmic RNA interacting protein)
